BC-06-IL96_0.01uM
Homo sapiens, Harmonizome dataset NIBR DRUG-seq U2OS MoA Box Gene Expression Profiles

Dose=0.01uM (Novartis)

Set type: drug perturbation
Association: gene-drug perturbation associations by differential expression of gene following drug perturbation
Measurement: gene expression by RNA-seq

Increased expression (4):
- RBP1 (retinol binding protein 1)
- THOC6 (THO complex subunit 6)
- CXCL3 (C-X-C motif chemokine ligand 3)
- MYL6 (myosin light chain 6)
